Organism: Homo sapiens
Source: Enrichr library LINCS L1000 Chem Pert Consensus Sigs
Set type: genes differentially expressed after treatment with a drug or compound
Resource: https://maayanlab.cloud/sigcom-lincs/#/Download

Up-regulated or higher (245):
TXNDC9 RBPMS FKBP9 HDAC9 CRIM1 KRT20 UBE3B OBSL1 SOSTDC1 UBE2G1 FST MXRA7 MALL CD36 CCND1 PSMD10 SCGB2A2 MAD2L1 KRT14 PLAAT2 CYTIP TMEM204 RHOBTB1 IFI16 CYB5R2
HIC2 ITGA4 IFI44 THAP11 NFIC AP1S2 RARA BAP1 CXCL1 MICAL2 IFIT1 BCL3 NUP93 TUBA4A PLK1 PTGIS ZEB1 CX3CR1 SLC26A3 PLAAT4 TPSB2 GNAS PLAC8 TTC39A DCHS1
CXCL14 TGFB1I1 CBX6 IL7R CLIC5 MZT2A PLK2 ELK3 SLC7A8 IFITM3 DHCR24 FZD2 LASP1 MYO1B GAL SLIT2 TACC3 C3 TIMM8B SELENBP1 LY96 NCKAP1 VTCN1 PLS3 ALOX5AP
CLEC2B PDP1 GALNT6 MYO1C ACAT1 MGLL PI3 SPRR1A CRABP2 LAMC1 KCTD12 PAK1 FASTKD5 CLTB CYP4B1 UCP2 SUMO3 BCAM BUB1 PSRC1 DLGAP5 DPYD POMZP3 UGCG DPP8
SMURF2 JCHAIN UBL4A CCNB2 NINJ2 GNA11 FADD ARHGDIB TBC1D9 HRH1 THY1 ARHGAP29 GPA33 PFN2 PLSCR3 TBC1D9B KLK10 SERPINE2 SMARCA1 LSM5 SHCBP1 EFNB2 MYL9 ST6GALNAC5 IFI27
CDC25B PDZD2 CA12 DUSP7 SPINK5 AK4 THBD CAMKK2 NHERF1 AKAP13 CDH6 FCGBP CNN3 CCND2 FABP4 SERPINH1 MMP3 GNG11 RFTN1 CARD10 AHNAK2 CHP2 NAT1 GALC ITGB2
NELL2 CSF2RB CD48 DAXX IGFBP2 LRP2 CILP TAX1BP3 CAV1 PCK2 BNC2 SLC43A3 WT1 CASP1 IFITM2 LSS MAPK13 ADGRF5 CAVIN1 NGRN LRRC32 AZGP1 DNMT3A CTSK TBC1D8
TRIM14 POLR2I SLC25A24 GUCA2A ANPEP CTSZ APBB2 MFAP2 MAPK6 CD93 OLFML2A LRRC15 PLAGL2 P2RX5 LGALS3BP PLAT HOXD1 FSTL1 TRAF5 C2CD5 GNG12 PYCARD SERTAD2 PROS1 PIP
NXN NT5E MXRA5 CBX3 MSRB2 PLXNC1 MFAP5 CD27 ASPN PDGFRL HAUS3 GIMAP4 RBL2 FABP1 ESR1 THAP12 RND3 FGFBP1 NRIP3 CLCA1 PUDP PODXL ACKR1 TPM4 GGCT
CYBRD1 FBP1 CD53 IFITM1 MX1 HIP1 ARMCX2 PTGER3 IKBKE NSD2 LPL PANK3 PCLAF SVIL JMJD6 SOX12 KRT5 CD320 CPB1 ARMCX6

Down-regulated or lower (245):
CD164, NT5C2, GHITM, NKX2-2, KCNN4, CUX2, ERP44, TPD52L1, CYP11A1, CPM, HUWE1, SRSF5, CLEC11A, ADPRM, DTNA, FXYD3, EIF1AY, BLNK, PLCB1, MT2A, LEF1, CD1E, MT1H, COQ8A, DNAJC1,
SERPINA1, TOMM20, PLA2G2A, MSMB, CRLF1, S100P, FXYD2, LETMD1, ALDH5A1, BEX1, ERAP2, ANGPT1, SLC38A2, ATP1A2, KDM5D, RNF128, DSP, FUT9, MSLN, WASHC4, GOLT1B, STAR, GABRP, KLF6, PPP1R15A,
UST, ELANE, PLPP3, MAP1LC3B, MT1M, SCN3A, RPS26, PNRC1, CEMIP, GNS, TM4SF4, HS3ST3A1, INSM1, BHLHE41, P4HB, BCAS1, SCD5, GJA1, SLC16A4, USP9Y, DKK1, TSC22D3, CHIC2, C5AR1, ZNF274,
RPS4Y1, SLC25A28, HSPA1A, SLC14A1, GNPTAB, GPM6B, RHOB, PCDH9, TLR4, DUSP6, RAD23B, TARP, HERPUD1, MT1X, BPGM, SH3GL2, HSPA6, PAN2, ETNK1, ID3, SPINK1, KRT7, CADM1, PDE4DIP, SINHCAF,
VLDLR, PSAP, TM9SF3, GANAB, CCPG1, CXCL3, MPPED2, STOM, G3BP1, PYGB, AVPI1, SHTN1, PERP, FBXO2, HBB, PLOD2, GPRC5B, NEFH, SAT1, DYNC1I1, RGS2, MBD2, ALOX15B, KLF5, OGA,
GMDS, MT1F, TFPI, ST18, HEY2, DHRS2, MECOM, BAALC, ABAT, AZIN1, UBQLN2, CORO1C, VEGFA, IL1R1, HBD, EPCAM, SFTPA2, HSD11B1, TIAM1, SLC4A4, PRKD1, IGFBP5, PKP2, CYP1B1, TMEM267,
BMP6, NEBL, QKI, AGR2, CCK, MIA, RAB40B, TBX3, TENT5A, SELENOP, CLDN10, NRCAM, DDIT3, LMO4, FXYD6, GPR37, SGPP1, LGR5, TRAF4, UFM1, DAZAP2, TESC, MATN2, COL9A3, APOLD1,
APOD, GPM6A, NAP1L1, PHLDA2, DLK1, DNAJB1, CHMP4A, ETNPPL, TNFRSF21, DAPK1, TRAM1, GABARAPL1, SMAD6, DNAJA3, SERPINB1, SLC38A6, FA2H, PTCH1, EEF1D, MPP1, RUNDC3B, OLFM4, ASPH, SLC1A1, ATP1B3,
LRP4, ADGRG2, CA2, NPIPB3, LONP2, RNF13, ID4, SERINC5, CPS1, PIEZO2, TCEAL2, RND1, GMPR, DIRAS3, ROBO1, CSGALNACT1, PDK4, MYRF, COL4A3, CHAC1, ELOVL4, DUSP1, SERINC1, ZNF365, MFSD1,
VDAC1, SLC12A2, ASCL1, ENOPH1, SOX9, TSPAN8, LMBRD1, MYBPC1, CD9, CYP2E1, CCNG2, DNTT, EIF4B, FOXG1, RALBP1, RNASET2, PCSK1, RANBP9, SCRG1, OPHN1

Set: Quinethazone
